# Purpura, Idiopathic Thrombocytopenic C0043117 human GSE574 sample 358

Organism: Homo sapiens
Source: Enrichr library Disease Perturbations from GEO
Set type: genes differentially expressed in disease samples or models against controls
Resource: http://www.ncbi.nlm.nih.gov/geo/

Up-regulated or higher (531):
SELENOW, OAZ1, TMED2, CD3E, TMEM123, HINT1, PIEZO1, NACA, ACADVL, OTUD4, PSMB6, HLA-C, MDH1, VAMP2, ATP5F1C, PCBP1, CPSF1, AP1G2, ISCU, SEPTIN2, PSMB9, EPS15, SUN2, SLC25A3, PRDX2,
PLP2, TRBC2, CD63, RNF187, NUCB1, ARRB2, TMSB10, DENND4B, ARF4, ENO1, GAPDH, FLNA, SPAG7, GTF3C1, PRDX1, ITGAL, ALDOA, BTN3A2, TAPBP, TRIB2, CNIH1, ELOB, CORO1A, PCBP2, PUF60,
UCP2, TMSB4X, CYFIP2, LCP2, IFITM1, DUT, CHD3, PTPRC, CDC37, CCL5, COX7A2, ARHGAP45, PTMA, BCLAF1, SH3BP5, ITGB7, OGFR, LDHA, CCT7, TADA3, MACF1, MATK, RPL6P10, SYNGR2, RAC2,
PPP1R15A, IGHG4, SKAP1, RPL7, HNRNPCL1, EZR, PARK7, PIM1, GZMB, NARS1, KIF21B, SPCS2P4, RPL15, HSP90AA1, YWHAH, STAT4, EIF3F, STK24, ARHGDIA, EEF2, ARF5, RNF167, RBL2, SARAF, RPS3,
PPP1CC, EEF1B2, MCL1, FAM53B, FTH1P20, SUGP2, CXCR4, GZMH, FMNL1, CLC, ITGB2, ICAM3, RHOC, CLDND1, CDC25B, TUFM, PDCD6, S100A4, TRAF3IP3, ANXA2P3, GNAI2, RPS7, ATP6V0C, RPS6, RPL15P22,
LOC728844, ADD3, DDX5, CD81, GABARAP, NHERF1, ANXA1, EIF3H, DYNLL1, CIRBP, NAP1L4, ODC1, TLE5, DEK, SRP14, EIF4A1, POLR2F, SNRPB, AHNAK, MYD88, CD48, MOB1A, YWHAB, GTF3A, HNRNPA1P50,
RHOG, LRRFIP1, FNBP1, CTSW, RACK1, COX7C, EVI2B, NME1-NME2, PGAM1, ANAPC5, EIF3D, TMEM147, LOC100133662, CCL4L1, UQCRQ, MAP4K1, ARPC1B, JTB, YARS1, RPL10A, COX6A1, RPL13, BTN3A1, ACTN4, TCIRG1,
MSN, ANXA6, PTPRCAP, RGS19, NFKBIA, NDUFB8, LAPTM5, TXNIP, CAPN1, HNRNPC, ATP5PO, RHOA, ACTR3, SRSF2, HLA-F, YWHAQ, CD52, NDUFC1, PSME1, H1-10, HNRNPA1, SLC2A3, CAPZB, PHB2, TMED10,
TCEA1, ADAM8, SLC25A46, CLIC1, CLEC2B, DIAPH1, AP2M1, HSP90AB1, FYN, STOM, RPL4, CD247, GZMA, ARID5B, EIF3E, CFL1, RABAC1, TLN1, COX4I1, CCND3, CBX7, HYOU1, KLRB1, SCAMP3, SNRNP70,
LCP1, MYO1F, ARL2BP, RPL29P11, CD3D, CX3CR1, COX6B1, RAN, PRF1, YWHAZ, DEFA3, APOBEC3C, SSR4, LAMP1, BIN1, MT1F, RAB5C, EMP3, COPA, BBLN, HBB, RPL17, BSG, JUND, DUSP1,
CD8A, ADGRG1, CYCS, EIF3CL, ZFP36, RPL9, AP1B1, EFCAB14, XRCC5, KCNAB2, HMGB2, CD2, PTMS, MPRIP, LOC643287, PLCB2, ARPC2, HLA-DPA1, FGR, NCOA4, FTL, SLC10A3, NDUFA1, UBA1, ADGRE5,
DUSP2, TPT1, JAK1, GSTP1, TRA, TOMM7, VIM, BTG2, GZMM, SUMO3, ISG20, DAD1, ITGB1, SOD1, SF3B2, CSTB, TARP, NXF1, EIF4G2, GPAA1, BCAP31, IL2RB, FBL, RPS5, CYTH1,
PPP1CA, RNPS1, CD53, SUMO2, NEDD8, RALY, ID2B, INPP5D, TSC22D3, PPIA, ACTG1, UBC, PKM, LOC100133951, TAGLN2, PTP4A2, RPLP2, CANX, MIF-AS1, S100A10, ATP5PD, RAP1B, SASH3, MBNL1, GUSBP11,
HSPA8, EIF4A2, SSR2, HNRNPK, S100A11, RAD21, PI4KAP2, RPL5, NUCLEOLIN, LITAF, RPS6KA1, APOBEC3G, GMFG, IMPDH1, TRBC1, NDUFV1, ARF3, JUNB, CYBA, SSNA1, ARF1, ZAP70, KLF9, DDX39B, LSP1,
HLA-G, PRKCH, RPL35, HEBP2, NKG7, SUB1, DDX17, RPS27A, HMGN1, YBX1, MYL12A, WAS, PBXIP1, HLA-J, IDI1, HLA-DRB3, NDUFB1, GZMK, CST7, TUBA1B, ARPC5, MYL6, SNRPD2, KLF6, LOC730004,
RPL21P39, ARHGAP4, GPSM3, RPS15, PPP6R1, LYPLA2, HNRNPA2B1, PRKACB, MAEA, CAP1, TOB1, GDI1, XBP1, DAZAP2, EIF3K, WBP2, CALM2, HLA-DRA, FCGR3A, LPXN, G3BP2, MYH9, DNAJB1, UQCRB, RPL36AL,
ZNF146, VOPP1, IER2, TSPO, TNFRSF1B, RTN4, NMI, ETHE1, CTDNEP1, NME2, LOC100127933, CTSC, RPL14, CTBP1, ARPC3, MYL12B, VDAC3, DOK2, VAMP8, ITK, RPLP0, SLC75A1, SNRPA, PLAAT4, TNFAIP3,
NCSTN, IQGAP1, IL10RA, LGALS1, TUBA1A, RAP1BL, TAF10, HSPA5, DGKZ, PFDN5, ACTR2, NBEAL2, ARHGEF18, FAM89B, ADAR, IL2RG, RPS24, SRGN, AKR1B1, GANAB, RPL23, PPIB, CEBPB, KARS1, PSMB10,
PSAP, CBFB, NONO, GYPC, ZFP36L2, CD37, HSPD1, HLA-E, GNLY, PARP1, HNRNPH1, RPL27, GNB1, EIF1, NPM1, RBMS1, IL32, ALOX5AP, IFITM3, SORL1, RAC1, IGL, RPS9, GABARAPL2, HLA-DPB1,
PDCD10, CIB1, H3P6, HAX1, SNURF, LOC100133484, FAU, TBCB, CD74, RNF44, CDK2AP2, RPL8, ARL4C, DDOST, FOS, CD99, GNAS, EIF3G, HLA-A, COPE, RUNX3, IST1, PABPC1, CTDSP2, P4HB,
TNFAIP8, RBM3, HMGN2, OS9, ACTB, RETREG3, LCK, LPCAT1, STK10, TLK1, TRAJ17, PSMB8, EIF4H, STARD7, THEMIS2, BTG1, PLEK, PRKAR1A, SNRNP200, LOC653972, ACAP1, LASP1, SPOCK2, PGK1, CAPNS1,
EEF1D, HBA1, TMBIM6, HCLS1, LBR, ARHGDIB

Down-regulated or lower (69):
- RPL24 (ribosomal protein L24)
- RPS2 (ribosomal protein S2)
- RPL37 (ribosomal protein L37)
- RPS21 (ribosomal protein S21)
- B4GALT1 (beta-1,4-galactosyltransferase 1)
- RPL41 (ribosomal protein L41)
- TMEM259 (transmembrane protein 259)
- RPS20 (ribosomal protein S20)
- RPS29 (ribosomal protein S29)
- DCAF11 (DDB1 and CUL4 associated factor 11)
- DTX2P1-UPK3BP1-PMS2P11 (DTX2P1-UPK3BP1-PMS2P11 readthrough, transcribed pseudogene)
- RPS4X (ribosomal protein S4 X-linked)
- RPS3A (ribosomal protein S3A)
- ETS1 (ETS proto-oncogene 1, transcription factor)
- IL23A (interleukin 23 subunit alpha)
- RPL27A (ribosomal protein L27a)
- RPS17 (ribosomal protein S17)
- PIM2 (Pim-2 proto-oncogene, serine/threonine kinase)
- BAX (BCL2 associated X, apoptosis regulator)
- PRSS22 (serine protease 22)
- RPS10 (ribosomal protein S10)
- RPS18 (ribosomal protein S18)
- RPL37A (ribosomal protein L37a)
- RPL30 (ribosomal protein L30)
- RPLP1 (ribosomal protein lateral stalk subunit P1)
- RPL3 (ribosomal protein L3)
- RPS12 (ribosomal protein S12)
- DGKA (diacylglycerol kinase alpha)
- RPS15A (ribosomal protein S15a)
- RPS25 (ribosomal protein S25)
- SH3BP1 (SH3 domain binding protein 1)
- SNORA21 (small nucleolar RNA, H/ACA box 21)
- CTNNB1 (catenin beta 1)
- FCMR (Fc mu receptor)
- RPL23AP74 (ribosomal protein L23a pseudogene 74)
- RPS28 (ribosomal protein S28)
- CPNE1 (copine 1)
- RING1 (ring finger protein 1)
- SNHG29 (small nucleolar RNA host gene 29)
- RPS11 (ribosomal protein S11)
- TNNT1 (troponin T1, slow skeletal type)
- RPSAP61 (ribosomal protein SA pseudogene 61)
- IGHA1 (immunoglobulin heavy constant alpha 1)
- SPTAN1 (spectrin alpha, non-erythrocytic 1)
- RPL18AP3 (ribosomal protein L18a pseudogene 3)
- RPL10 (ribosomal protein L10)
- RPS16 (ribosomal protein S16)
- SRSF6 (serine and arginine rich splicing factor 6)
- RPL32 (ribosomal protein L32)
- LOC100133842
- WNT6 (Wnt family member 6)
- RPL28 (ribosomal protein L28)
- CCR7 (C-C motif chemokine receptor 7)
- RPS8 (ribosomal protein S8)
- RPS27 (ribosomal protein S27)
- RPL11 (ribosomal protein L11)
- RPS23 (ribosomal protein S23)
- PIK3IP1 (phosphoinositide-3-kinase interacting protein 1)
- TCF7 (transcription factor 7)
- RPL34 (ribosomal protein L34)
- DOLK (dolichol kinase)
- SFI1 (SFI1 centrin binding protein)
- EEF1A1 (eukaryotic translation elongation factor 1 alpha 1)
- SEPTIN9 (septin 9)
- B2M (beta-2-microglobulin)
- TAP1 (transporter 1, ATP binding cassette subfamily B member)
- RPL13A (ribosomal protein L13a)
- RPL38 (ribosomal protein L38)
- RPS14 (ribosomal protein S14)

Study: GSE574
